# Adaptor Zfc3H1 Competes Retain GSE108197 1

Organism: Homo sapiens
Source: Enrichr library RNAseq Automatic GEO Signatures Human
Set type: genes differentially expressed between conditions of a GEO RNA-seq study

Up-regulated or higher (250):
KIAA1143, CTSV, WFDC1, HSDL2, TMTC3, PTPRM, TTC17, ADAMTS6, PDCD5, GLT8D2, NBPF8, ANAPC4, ZXDB, BLM, HMGN3, LUC7L3, MTCP1, ARID3C, RPS3A, DYNC2H1, RPL36A, ACCS, PCK2, CMAHP, ZNF32,
AC013264.1, FANCB, SLC16A6, BIVM, RPL7, CPNE7, PHF6, TRAF5, SEC31B, TXNDC16, USPL1, EXOSC9, CWC15, GEN1, TRIP13, OGT, IL17RB, TTC14, ANKRD29, RPL21, HNRNPDL, ZNF266, MBNL3, ZNF449, SCG2,
RAVER2, BLTP1, ACAD11, PEX1, LMLN, CPLANE1, MILR1, PGM3, KNTC1, GDE1, LRP1B, AGA, ADD3, PRPF39, AC097374.2, ZGRF1, RP11-488L18.4, MRE11, ARGLU1, ITGA1, AC138969.4, CNTNAP4, EFEMP1, VWDE, RPL26,
PLK4, AC016577.1, SLC39A6, ABCC3, TMED10, VPS50, RPS6, URI1, RBL2, IFT80, CCDC14, CDCA7, LRRC8D, ITGB1, PAXBP1, IKBKGP1, PRTFDC1, METTL3, ADGRD1, ALDH5A1, DISP1, NUP54, RPL24, CENPU, NNT,
MSH5-SAPCD1, RBM39, RPS7, POGLUT2, IQCB1, TIAL1, CD55, EME1, MYLK4, RPL19, FAM219B, CEP57, TCIM, LAMA3, RPL6, FAM76B, LIG4, AHSA2P, TMEM265, SAPCD1, UNC5B, SMYD2, RPL23AP42, CPD, RFC4,
RPS25, ADCY7, ALPI, PIP5KL1, FBXO43, RPL29, ZNF302, ARAP2, PAPPA, RPS24, FBN1, RP11-1023L17.1, C5orf34, EXOC2, RPS18, ABITRAM, HERC2P2, RP4-800G7.2, TIMP3, GOLGA8B, LAMA1, IGFBP7, NPIPA1, PER3, RPL17,
ALDH1L2, PRIM1, SRSF11, HERC2P9, WDR27, GUCY1A2, KANK4, ME3, BTAF1, SAGE1, NCAPG, NPDC1, CREBZF, RPL37, DBF4, HLCS, GNL3, BDH2, DIS3L, TRIM44, THOC1, ZBTB1, CYP24A1, PAQR6, RPL4,
DMKN, GTF3A, HAUS3, SRSF7, IL20RB, ZDBF2, TTC13, MME, C4BPB, MTERF2, RAD54B, DIO2, EIF2B1, RPL22L1, TIMCC, TAF7, RP11-159D12.5, PUS7, SAXO6, FANCI, C5, FNBP4, MCTP1, CWC25, AC240274.1,
IDH1, SSX2, RPL31, ZMYM1, OSBPL1A, ZNF322, TCAM1P, CDC16, ATP5F1C, PRKD3, NAB1, PABPC1L, SKIC3, OVGP1, MFAP3L, ZNF831, PDE3B, EEF1A1P19, WDR19, TIGD2, EXO1, MATN2, EXOC1, ZNF300, NR2C1,
EML6, CD22, HERC2P3, ATP11B, EXOSC8, LGSN, SERPINI1, RAD51AP1, OPA1, MBD4, FOLR1, RPS20, AC090094.1, RBIS, IGBP1, PABIR2, ANKRD49, SRSF5, NUFIP2, GOLGA2P5, PARP6, SACS, NCR3LG1, KYAT3, RP11-572P18.1

Down-regulated or lower (250):
PFKFB4, WDR88, TNFAIP3, ARHGAP30, HCG27, C19orf25, CCDC177, KLF2, MICB, RHOB, KRABD2, TOB2P1, TRAF2, ATF3, PSORS1C1, TUBB3, AHDC1, NUAK2, FOSL2, MGAT4C, IL4R, SEC14L2, RAB42, BCL3, JUNB,
CEBPD, H2BC26, ATP2B4, LATS2, SSC4D, CREBBP, ST13P19, EFNB1, MYL11, IL32, FBXL22, RP11-540B6.2, HSPA1B, CFAP157, EPAS1, CHRDL2, TCTA, KRT18P5, SERPINE1, TAP1, A4GALT, MAGIX, RUNX1, RP11-424C20.2, PEAR1,
HSPB1, SIRT4, HSPA1A, KLF10, CCDC200, ZSWIM4, HDAC5, SLC26A1, RP11-479O9.3, TNS1, CMB9-22P13.1, PLIN3, CCN1, ITGA5, ARID3A, TRAF1, AC009299.4, CALR3, RP11-822E23.6, STK11, MED26, RP11-810P12.1, CDC27, RP11-211G3.2, TRIM17,
TTYH1, FOXO3, BCL6, CD82, PIK3R3, RORC, MAST4, POLR2A, ZBTB32, PLEKHB2, PKM, HMOX1, CITED2, FOS, SH3TC1, CEBPB, RPS3AP2, RP11-452D2.2, CEBPA, JUN, SERTAD1, PPP1R27, CHPF2, CDC27P1, POMZP3,
PTCH2, C1R, ZNF668, PPP1R10, MBLAC1, ATP6V0A4, ADAMTS4, TUFT1, MVP, HSPB7, SLC7A4, C4B, SRL, TNC, NDRG1, MB21D2, CEP295NL, SLC43A2, ZNF442, DUSP8, TMEM107, OVCA2, CATIP, H1-2, H3C8,
C4A, H4C15, ADM, RP11-343C2.11, PRDM1, VTN, IPO5P1, KLF6, TUBB2A, SLC6A6, FAM174B, C1S, LYPD3, STAG3L3, KB-226F1.4, KRT15, LINC03040, MUC1, MED16, GLTPD2, VASN, HLA-V, TOM1, ATOSB, CYB561D2,
FLRT3, IL6R, DUSP5, BCL9L, TENT5B, TMC4, SBK1, CH17-270A2.2, CRACR2B, RELB, ARID5B, RP5-1065J22.4, ZNF185, IFITM5, H1-0, ST3GAL2, DNAJB2, PNRC1, TBC1D10A, TGM2, DNAJC30, CRABP2, TYMP, MAP7D1, CFAP276,
KRT8, BASP1, BMF, PDZK1IP1, CASTOR2, GPD1, PSMB10, MID1IP1, CTB-52I2.4, ZNF70, IL6, ZNF697, TTI2, RP11-216M21.1, PDGFB, SERTAD3, NFKBIE, GOLGA3, KCNN1, SCUBE3, TMEM239, MIR1915HG, C1QTNF1, KLHL30, RIMBP3B,
TTC16, ICAM1, AHNAK2, H1-4, NTN3, TXNIP, RAB43, IRAK2, TAPBP, MYO18A, SEMA4B, MEOX1, CDC42EP2, EHD2, STAG3L2, C19orf67, C10orf62, SLC35E1, ANGPTL4, OTUD1, RP5-860F19.8, ACAP1, VMP1, LIPE, AZIN1,
HSPB8, ARF4, H2BC5, HPDL, LRG1, FAM167B, STAT3, CIMAP1B, NOCT, EPPK1, KRT16, MN1, TNIP1, ANKRD30BL, NR4A1, P2RX6, DOCK3, IRF1, CSRNP1, ZFP36, B3GALT6, ZMIZ1, PPP1R15A, NFKB2, LRRC74BNL

Study: GSE108197
